Organism: Homo sapiens
Source: Enrichr library LINCS L1000 CRISPR KO Consensus Sigs
Set type: genes differentially expressed after knockdown, knockout, mutation or overexpression of the named gene
Resource: https://maayanlab.cloud/sigcom-lincs/#/Download

Up-regulated or higher (246):
ABCG2, ABHD10, ACE2, ACP6, ADA2, ADCY3, ADH1C, AKAP7, AKR7A2, ALCAM, ALDH1A2, ALDH2, ALDH6A1, ALDOB, ALDOC, ALOX5AP, AMD1, ANO10, ANOS1, ANXA3, ANXA6, AOC1, APLP2, APMAP, AQP4,
ARG1, ASF1B, ATP8A1, AUTS2, B4GAT1, BACE2, BANK1, BCL11A, BCL2, BIRC5, BUB1, C7, CADPS2, CAPNS1, CAPZB, CCNA2, CCNF, CCR7, CD302, CD40, CD81, CDC20, CDC42EP3, CDH3, CDKN3,
CLSTN1, COL4A3, COX15, CPVL, CST3, CST7, CTSO, CUX2, CYP4A11, DCXR, DHCR7, DHFR, DHTKD1, DIRAS3, DLGAP5, DNASE1L3, EIF2AK1, EIF5A, ELOVL6, ENO2, ENPP2, ENPP4, EPHB2, ERBB2, EREG,
ERLIN2, FA2H, FABP7, FBP1, FCER1A, FGFR3, FIS1, FLOT2, FOXM1, FTO, FXYD6, GALNT12, GANAB, GATM, GCA, GINS1, GINS2, GLG1, GOLPH3L, GPD1L, GPI, GPM6A, GPR18, GPR183, GPR37,
GPR65, GSTA4, HADH, HAL, HAUS4, HBB, HDAC6, HILPDA, HLF, HMGB1, HMGB3, HMGCS2, HMGN2, HMMR, HNRNPL, HPCAL1, HPF1, HPGD, HSD11B1, HSDL2, HUWE1, IGFBP2, IGFBP4, IL33, IMPA2,
IMPDH2, INSIG1, IQGAP2, JADE1, JADE2, KANK2, KCNJ15, KIF11, KIF15, KIF1B, KIF20A, KIF4A, KIFAP3, LANCL1, LAPTM4B, LBR, LEPR, LIG1, LMNB1, LPCAT1, LTA4H, MCM5, MCM6, MDC1, MGAM,
MSMO1, MTHFD1, MYBL2, NANOG, NCAPG2, NCKIPSD, NEBL, NEFH, NEIL3, NES, NETO2, NIPSNAP1, NTS, NUCKS1, NUSAP1, OGDHL, OLFM1, OLFM4, PAK1, PBX1, PER3, PFKL, PGAM1, PGM1, PIP4K2A,
PLAC8, PLEK, PLP1, POLA1, POLE2, POLR2L, PPA2, PRDX2, PRIM1, PRKDC, PRMT1, PRPF4, PRUNE1, PSIP1, PSRC1, PTCH1, PTPRN2, PTPRZ1, PUF60, RACGAP1, RBMX, REEP1, RFC2, RHOA, RNASE6,
RNASEH2A, RNF130, RPS6KA1, RRAGA, RRM1, RXRA, SELENOP, SELL, SEPHS1, SET, SF3B3, SLC15A2, SLC2A4RG, SLC37A4, SLC3A1, SMC1A, SMC2, SNX11, SORD, SORL1, SPINT2, SPRED2, SRD5A1, STMN1, SUCLG2,
SUZ12, TARP, TBL1X, TFF1, TMEM106B, TMEM106C, TMEM176B, TMEM38B, TMSB15A, TOP2A, TPX2, TRIM28, TRMT5, TSPAN4, TSPAN6, TSPAN8, TUBB, TYRP1, UBE2C, UBE2S, ZBTB18

Down-regulated or lower (244):
ACTA2, ACTG2, ADAMTS1, ADIPOQ, AHNAK2, AKAP8, AKAP9, AKR1C1, AKR1C2, AMDHD2, AMIGO2, AMOTL2, ANXA1, APOD, ARMCX3, ASPN, ASS1, ATF3, BEX4, BTG2, BTG3, C1S, C3, CAST, CCN1,
CCN2, CCNL1, CD55, CDKN1A, CEBPB, CFB, CHAC1, CHORDC1, CIDEC, CLEC2B, CLTB, COL10A1, COL11A1, COL15A1, COL16A1, COL3A1, COL5A2, COL6A3, COMP, COQ10B, CRISP3, CRYAB, CTSA, CTSK, CXCL8,
DCN, DDA1, DDIT3, DDX21, DIPK1A, DKK1, DNAJB1, DNAJB2, DNAJC6, DPP4, DSP, DUSP10, ECM1, EFNA1, EIF5B, EMP1, ENAH, FABP4, FADS3, FAIM, FAP, FGG, FHL2, FILIP1L, FN1,
FNDC3B, FRZB, GABRP, GADD45A, GAS1, GEM, GLA, GNG11, GOLGA8A, GPNMB, GPRC5A, GREM1, GTF2B, GULP1, HACD2, HDAC9, HMOX1, HSPA1A, HSPA6, HSPB8, HSPH1, HTRA1, IER5, IFI27, IFRD1,
IGF2R, IKBKE, IL1R1, INHBA, ISG15, ISG20, JAG1, JUNB, KLK10, KRT14, KRT15, KRT16, KRT17, KRT23, KRT5, KRT6B, LAMB3, LCN2, LHFPL2, LIMS1, LOX, LPL, LUM, LY96, MAP1LC3B,
MAPK6, MFAP5, MGP, MICAL2, MLLT11, MMP1, MMP11, MMP7, MSMB, MT1X, MVP, MX1, MXRA5, MYC, MYO6, NEU1, NPEPL1, NPIPA1, NT5E, NUPR1, OPTN, PDE4DIP, PDGFRL, PEG10, PELI1,
PERP, PLAAT3, PLEKHM1, PLIN1, PLK2, PLK3, PMAIP1, PMP22, POLR3E, POSTN, POU2AF1, PPL, PPP1R15A, PRSS23, PSCA, PXDN, RAB7A, RABGGTB, RALA, RBP4, REXO2, RGCC, RGS16, RGS4, RIN2,
RIPK2, RNF7, RPS27L, RSRC2, RTCA, S100A8, S100A9, SAMD4A, SAT1, SCARB1, SCGB2A1, SCPEP1, SERPINA3, SERPINA5, SERPINB2, SERPINB5, SERPINE1, SERPINF1, SFRP4, SGCE, SGK1, SIK1, SLC31A2, SLC38A1, SLC38A2,
SLC6A14, SLC7A11, SLPI, SMAD7, SNAI2, SP100, SPHK1, SPINK1, SPOCK1, SPRR3, SSPN, SST, ST3GAL1, STC1, STC2, SULF1, SUPV3L1, TACSTD2, TAGLN, TCEAL9, TENT5A, TFPI2, TFRC, THBS1, THBS2,
TIPARP, TM4SF1, TNFRSF11B, TNXB, TPPP3, TRIM22, TRIM29, TUBA4A, UBE2L6, UPK1B, VTCN1, WIPI1, YBX3, YPEL5, YRDC, ZC3H12A, ZC3H15, ZFP36, ZNF706

Gene set: RGS1
